Organism: Homo sapiens
Source: Enrichr library LINCS L1000 Chem Pert
Set type: genes differentially expressed after treatment with a drug or compound
Resource: https://clue.io/

Up-regulated or higher (22):
AAK1, NOTCH1, DNTTIP2, APMAP, OR2W1, KCND3, HLA-DRA, KBTBD11, ELOC, MLNR, CDC42, CDC14B, ANK1, H2BC8, MBNL1, IFNA2, BATF, TBC1D1, PSMB10, GORASP2, EIF4B, CD53

Down-regulated or lower (30):
- ZNF821 (zinc finger protein 821)
- PKLR (pyruvate kinase L/R)
- CACNB2 (calcium voltage-gated channel auxiliary subunit beta 2)
- ASIC2 (acid sensing ion channel subunit 2)
- PLXNA1 (plexin A1)
- SPINK2 (serine peptidase inhibitor Kazal type 2)
- IL27RA (interleukin 27 receptor subunit alpha)
- IFNA14 (interferon alpha 14)
- DUSP4 (dual specificity phosphatase 4)
- BEX4 (brain expressed X-linked 4)
- PDE4DIP (phosphodiesterase 4D interacting protein)
- RRP1B (ribosomal RNA processing 1B)
- RREB1 (ras responsive element binding protein 1)
- REEP4 (receptor accessory protein 4)
- HNRNPH2 (heterogeneous nuclear ribonucleoprotein H2)
- EXOC6B (exocyst complex component 6B)
- ADAM22 (ADAM metallopeptidase domain 22)
- DNAJC24 (DnaJ heat shock protein family (Hsp40) member C24)
- NPEPL1 (aminopeptidase like 1)
- PRAF2 (PRA1 domain family member 2)
- PPP1R14B (protein phosphatase 1 regulatory inhibitor subunit 14B)
- GABRQ (gamma-aminobutyric acid type A receptor subunit theta)
- DTX2 (deltex E3 ubiquitin ligase 2)
- SMC4 (structural maintenance of chromosomes 4)
- HTATSF1 (HIV-1 Tat specific factor 1)
- IDE (insulin degrading enzyme)
- RPA1 (replication protein A1)
- ADAM23 (ADAM metallopeptidase domain 23)
- RPL18 (ribosomal protein L18)
- GTF3C2 (general transcription factor IIIC subunit 2)

Gene set: CPC006 VCAP 6H-tipifarnib-p2-10.0
